# BRD-K83354763_NF-kB Activation Inhibitor II, JSH-23_SKM1_6.0_h_6.0_um

Organism: Homo sapiens
Source: Harmonizome dataset LINCS L1000 CMAP Signatures of Differentially Expressed Genes for Small Molecules
Set type: small molecule perturbation
Association: gene-small molecule associations by differential expression of gene following small molecule perturbation
Measurement: gene expression by L1000 assay

Increased expression (95):
- 1060P11.3
- ADD3 (adducin 3)
- AKR1C3 (aldo-keto reductase family 1 member C3)
- APLP2 (amyloid beta precursor like protein 2)
- ARHGEF6 (Rac/Cdc42 guanine nucleotide exchange factor 6)
- ASNS (asparagine synthetase (glutamine-hydrolyzing))
- BAG3 (BAG cochaperone 3)
- BTG1 (BTG anti-proliferation factor 1)
- C1orf115 (chromosome 1 open reading frame 115)
- C6orf62 (chromosome 6 open reading frame 62)
- CAPN2 (calpain 2)
- CEBPB (CCAAT enhancer binding protein beta)
- CHI3L1 (chitinase 3 like 1)
- COL1A1 (collagen type I alpha 1 chain)
- CSRP1 (cysteine and glycine rich protein 1)
- CX3CR1 (C-X3-C motif chemokine receptor 1)
- CXADR (CXADR cell adhesion molecule)
- CXCL8 (C-X-C motif chemokine ligand 8)
- DDIT3 (DNA damage inducible transcript 3)
- DDIT4 (DNA damage inducible transcript 4)
- DLK1 (delta like non-canonical Notch ligand 1)
- DNAJB1 (DnaJ heat shock protein family (Hsp40) member B1)
- DNAJB9 (DnaJ heat shock protein family (Hsp40) member B9)
- DST (dystonin)
- DUSP1 (dual specificity phosphatase 1)
- EFEMP1 (EGF-like fibulin extracellular matrix protein 1)
- EFHD1 (EF-hand domain family member D1)
- EIF1 (eukaryotic translation initiation factor 1)
- FCN1 (ficolin 1)
- FKBP11 (FKBP prolyl isomerase 11)
- FTH1 (ferritin heavy chain 1)
- FXR1 (FMR1 autosomal homolog 1)
- GATA3 (GATA binding protein 3)
- GCLM (glutamate-cysteine ligase modifier subunit)
- GPER1 (G protein-coupled estrogen receptor 1)
- HDGFL3 (HDGF like 3)
- HERPUD1 (homocysteine inducible ER protein with ubiquitin like domain 1)
- HMGCS1 (3-hydroxy-3-methylglutaryl-CoA synthase 1)
- HMOX1 (heme oxygenase 1)
- HSPA5 (heat shock protein family A (Hsp70) member 5)
- HSPA6 (heat shock protein family A (Hsp70) member 6)
- HSPH1 (heat shock protein family H (Hsp110) member 1)
- HTATIP2 (HIV-1 Tat interactive protein 2)
- HYOU1 (hypoxia up-regulated 1)
- IGKC (immunoglobulin kappa constant)
- IGL (immunoglobulin lambda locus)
- ISG15 (ISG15 ubiquitin like modifier)
- ITGB1 (integrin subunit beta 1)
- ITM2A (integral membrane protein 2A)
- KLF2 (KLF transcription factor 2)
- KLF4 (KLF transcription factor 4)
- KRT15 (keratin 15)
- LIMCH1 (LIM and calponin homology domains 1)
- LTF (lactotransferrin)
- LYN (LYN proto-oncogene, Src family tyrosine kinase)
- MAFB (MAF bZIP transcription factor B)
- MAOB (monoamine oxidase B)
- ME1 (malic enzyme 1)
- MT1E (metallothionein 1E)
- MT1F (metallothionein 1F)
- MT1G (metallothionein 1G)
- MT1H (metallothionein 1H)
- MT1HL1 (metallothionein 1H like 1)
- MT1X (metallothionein 1X)
- MT2A (metallothionein 2A)
- MX1 (MX dynamin like GTPase 1)
- NEAT1 (nuclear paraspeckle assembly transcript 1)
- NTRK2 (neurotrophic receptor tyrosine kinase 2)
- P4HA2 (prolyl 4-hydroxylase subunit alpha 2)
- PLAAT4 (phospholipase A and acyltransferase 4)
- PLIN2 (perilipin 2)
- PLSCR3 (phospholipid scramblase 3)
- PROM1 (prominin 1)
- PSMD2 (proteasome 26S subunit ubiquitin receptor, non-ATPase 2)
- RBMS1 (RNA binding motif single stranded interacting protein 1)
- RGS4 (regulator of G protein signaling 4)
- S100A10 (S100 calcium binding protein A10)
- SCGB1D2 (secretoglobin family 1D member 2)
- SCGB2A2 (secretoglobin family 2A member 2)
- SERPINH1 (serpin family H member 1)
- SGK1 (serum/glucocorticoid regulated kinase 1)
- SHC1 (SHC adaptor protein 1)
- SLC3A2 (solute carrier family 3 member 2)
- SQSTM1 (sequestosome 1)
- STAT1 (signal transducer and activator of transcription 1)
- TFAP2B (transcription factor AP-2 beta)
- TMSB15A (thymosin beta 15A)
- TRIB3 (tribbles pseudokinase 3)
- TSC22D3 (TSC22 domain family member 3)
- TXNRD1 (thioredoxin reductase 1)
- UCHL1 (ubiquitin C-terminal hydrolase L1)
- VCAN (versican)
- VEGFA (vascular endothelial growth factor A)
- WIF1 (Wnt inhibitory factor 1)
- ZNF586 (zinc finger protein 586)

Decreased expression (34):
DAAM1, TRPM4, CD200, ZNF185, FLRT2, CXCL11, MAGEA3, PFKP, ABCA1, BMP2, KIF5C, P2RY14, ZBTB18, PCP4, KRT4, MSLN, S100P, IL1RN, GPM6A, CCL20, TIMM9, ATP2B4, MREG, NRN1, SPON1,
CALCA, H2BC21, HES1, USP7, ECM1, MMP12, GLOD4, TFF1, ATP2A3
